Gene list: UNC-0638
Species: Homo sapiens
Database: Enrichr library LINCS L1000 Chem Pert Consensus Sigs
Set type: genes differentially expressed after treatment with a drug or compound
Resource: https://maayanlab.cloud/sigcom-lincs/#/Download

Up-regulated or higher (249):
ADH5, DDIT3, KDELR3, SRPX, NCF2, ACP5, HOXC6, PEPD, SGK1, IFIT1, ANXA1, KLF4, IL13RA2, IFIH1, EIF5, SLC19A2, MGAT4B, GNPDA1, SLC39A8, MAFF, TFPI, HSD17B7, CDC25B, CTNS, FASN,
GAS1, RALA, CXCL10, TUBA1A, FAP, TNFAIP2, PER3, RAB32, DUSP3, CXCL2, RRAGC, S100A7, CYP51A1, HMGCS2, BHLHE41, DUSP5, LY96, GBP2, AGTR1, NDFIP1, LSS, ARL8B, NEU1, SOX9, TRIM29,
SCD, SQLE, NSDHL, HS3ST2, ATP6V1D, ERG28, SLC5A6, CTSK, CTSS, DHCR7, COMMD4, ARMCX1, ALCAM, RRAGD, TFRC, IL1RN, LGALS3, HEXB, C5AR1, HMGCR, CNIH3, COL10A1, BHLHE40, CBLB, SPRY2,
FOXO4, VAT1, EVI2A, VCAM1, CST1, CHI3L1, HMOX1, SC5D, MSMO1, CEACAM5, GLUL, VGLL4, EMP3, PHYH, GSTO1, PI3, SLC38A6, RGS1, THBS2, TNFAIP3, GPR137B, PLA2G15, INHBA, CSTB, FCN1,
ICAM3, TGFBR3, PLAU, HPGD, LMNA, SLC7A7, CEBPD, PPIF, AHNAK2, TKT, HDAC9, IFI16, EMP1, CLIC5, MAFB, CCRL2, ATF3, CXCL3, VDR, CEACAM6, IL1R1, SKAP2, TSPAN8, FDPS, LAMTOR3,
GEM, RELB, LPIN1, SDCBP, TMEM140, AHNAK, LRRC15, CXCL8, BAALC, PANK3, LRRC32, IFIT3, WIPI1, MMP19, MCOLN1, ENOPH1, IFI30, TPP1, CLN3, GPNMB, KRT14, CDK4, QPRT, FTH1, PLIN2,
CXCL12, ADAMTS1, PCNA, CD52, CCR1, TDO2, MAF, CCN3, ATP6V0B, DRC9, ST3GAL6, FADS1, SOAT1, PTGER4, S100A2, OAS3, KLK6, TCEAL9, SLC17A5, CLEC2B, SCG2, DAXX, DDX39A, ATP6V1C1, CUTA,
MICA, SLC2A6, PLAUR, SERPINB2, FOSL2, LDLR, CLEC7A, PNPLA3, UAP1L1, HS1BP3, NPC1, UPP1, FADS2, OPTN, MTMR11, ACAT2, AK4, KLK10, ANKRD10, EBP, MGST3, MAL, TM4SF1, NMI, ARL4C,
CCL2, TNFAIP6, RBM47, DBI, MVD, CKS2, PIP, ALAD, PLK1, RAB29, MYB, DOK5, SLC31A2, INSIG1, TRPV2, SQSTM1, BEX4, ACBD3, UBE2C, S100A10, FDFT1, BBOX1, SREBF1, SCML1, SFXN3,
RAP2A, IRS2, AMDHD2, DHCR24, OSTM1, RDH11, SREBF2, IFI44, ACSL3, GUCY1B1, APOBEC3B, CFB, NPC2, MAB21L2, KLF6, NPL, HMGCS1, CTSA, PCYT2, PSMB8, TSPO, KDSR, FST, IDI1

Down-regulated or lower (249):
DENND1B VPREB3 RBP1 ZDHHC17 PDGFC NRCAM APLP2 STK39 DNM1L PFN2 CAV2 OXTR TUFT1 LMOD1 A2M RBM3 MYCBP GCLC SOCS2 CCN2 MT1E EFEMP1 CD320 MT1F PLEKHA5
PLCB3 SLC39A6 ZCCHC8 BEX1 EIF4G3 ASRGL1 LGALS3BP CADM1 BTBD3 TFF3 MYBL1 GNPTAB GSE1 PPM1D ASMTL ABL1 ARG2 NPTX2 LAPTM5 MATN3 CBS CD19 YTHDC2 ACSL5 ZNF586
MSX1 FHL2 GNLY PPP4R3A GOLGA8H TPD52L1 STAP1 VLDLR MAOA BLVRA KDM1A MET CLU ID3 AMOTL2 P4HB MMP2 SERPINA3 TSPAN13 SESN1 TMEM35A SMURF2 SLC2A1 FLNC PAFAH1B1
WASF1 PDIA4 CPS1 BDNF RASL12 HYOU1 RHOB MAP1A NOTCH3 CIRBP LANCL1 ABCG1 EIF5A CHST15 ASNS KLHDC10 SPAG16 ANGPTL4 CRLF1 CP SELENOW TXNIP PRKCB DIXDC1 SCGB2A1
MPPED2 NXN NBEA PSAT1 FHL1 FBXL5 SCAF4 EXT1 AXL ADGRL3 EPCAM ID1 TGFBI TMEM131 KRT18 AUTS2 PPP1R1A ASS1 PLAAT1 RTN2 COL4A6 EHBP1 LTBP4 STRN3 SERPING1
OLA1 CNOT2 GPM6B ARID4B JADE1 MIOS COL4A5 PDE8B ZMYM2 ADGRG2 FAS PLOD2 ZEB1 BNIP3 NR2C1 MT1M GYS1 DES BAG2 NLGN1 INHBE PTCH1 COCH USP7 VWF
NELL2 ACTC1 FOXF1 PRKACB NMU OPN3 MPRIP RTN1 NR3C1 PLK2 ENC1 WIF1 KRT7 PPP1R12A PDE4D CRKL CSRP2 SOCS1 IER2 CYFIP2 STK17A NETO2 DLX5 FKBP1B ADCY7
GSTT1 CDH1 TUBB2B DDOST IFRD1 SLC25A6 MOAP1 P2RY14 CRYAB DDHD2 TMSB15A MAGEB2 RPS4Y1 TCEA2 DST CFH NCAM1 ODC1 BCHE RRAS2 CNN1 CKB HSPB8 DDX3Y MCAM
SLC30A1 AMIGO2 ADARB1 UGP2 CTSW NFATC3 HLA-DQB1 MSMB IGFBP2 HSPA8 LTA4H GRIA2 FILIP1L RNF41 CHAC1 COLGALT2 EIF1AY WWTR1 PYGL HOMER2 OLFM1 GADD45B TGFA CCNI F3
KANK1 PDE10A LSM5 CPE ALOX5AP GSTM3 LAMB1 CDO1 OGT MKNK2 ITM2C STXBP6 OGFOD3 KDM5D NES PRDX2 ACTG2 ALDH2 ANKRD11 PPP1R3C ATP1A2 CPM P3H2 TES
